CPC018 MCF7 24H-wortmannin-10.0
Homo sapiens, Enrichr library LINCS L1000 Chem Pert

Set type: genes differentially expressed after treatment with a drug or compound
Resource: https://clue.io/

Up-regulated or higher (60):
PNP, GJD2, RELB, BET1, LRP3, TCF20, CD3E, ICAM2, AP3S2, IL22RA1, JAG2, FN1, NR2E3, FASTKD2, GCLC, CCL5, IL6ST, CLEC16A, ACAA2, EYA2, GABBR2, ULK2, AK2, KRT31, CCNA2,
CPOX, COMMD8, ZNF132, HESX1, COL10A1, DBH, GGCX, TCTA, ARID5B, ANK1, PRR14, DPT, CD63, KBTBD11, TEX10, EBP, ACVR1B, ABR, H2BC8, ZNF10, RAB11FIP2, FUBP1, LMX1B, TAF1A, TAX1BP3,
DDX4, CPNE6, GZMH, FBXO9, EHD2, PVR, RAD50, PHKA1, ATG13, TFPI

Down-regulated or lower (54):
ACOT13, AKIRIN2-AS1, AKR1A1, ALDH9A1, ALDOA, ANKRA2, ANKRD36BP2, ANXA3, APBA1, ASAP3, ASB1, ASPH, ATP5MJ, BTD, CADM4, CAMSAP1, CASP1, CAT, CCNB1, CD47, CD69, CILP, CLEC1B, CYP51A1, DAXX,
DKC1, DPP4, FRAT2, GAP43, GFI1B, GJB5, GPATCH3, GPR25, GRID2, GRK3, HROB, IFNA2, ITGB5, JUN, MVB12B, OXCT1, PRUNE1, PSME2, RPN1, SNCA, STAT5B, TFDP1, TSPAN3, TSPOAP1, ZC2HC1C,
ZSCAN18, ZSCAN2, ZSCAN5A, ZWILCH
